Organism: Homo sapiens
Source: Harmonizome dataset DeepCoverMOA Drug Mechanisms of Action
Set type: drug perturbation
Association: gene-small molecule associations by differential expression of gene following small molecule perturbation
Measurement: protein expression by mass spectrometry

High expression (100):
VAV1 STYK1 YPEL5 ADGRG6 B2M ZNF169 TTLL4 RETREG1 ANKRD36C TSPAN3 RANBP10 FDFT1 KSR2 PFKFB1 ANGPTL4 DERPC ERC2 FGB MYH7B ZNF564 TTN NDUFAB1 WASF2 SLC2A13 UBA6
GCAT TIMM8B WDR59 CD63 LRRC8B AGTPBP1 SMO FN1 PGGHG SHANK3 SOS2 SASH1 PROS1 NDRG1 TACSTD2 P4HA1 LRP10 AASS ALDOC ADI1 TOMM5 MYH13 SAMTOR EIF4EBP1 ZNF200
RARA TMEM94 ACTMAP ZNF226 NEU1 LMNA PRKCH FGFBP1 GON7 TMEM248 ZNF888 LRRC7 S100A14 BPTF PLOD2 XTBD1 HEMK2 MYL3 CYB5B PFKFB4 DDX3X DSCAM MPZL2 RPL31 H2BC18
LIX1L NDFIP2 RTN4 OSCP1 H2AZ1 MAPKAPK5 CABLES1 JPT1 PDCD4 PTMS SEC61A2 RUNX1 ABRACL MGAT5 SPAG17 NUDT18 KDM4B ATXN7 DNPEP ATG4C STARD4 PDCD6 CLASP1 CCNDBP1 MFAP3L

Low expression (100):
TUBAL3, RCBTB1, XRCC2, VMA12, H2AC18, TRIB3, SLC39A4, KCTD12, TMEM64, ZMYND19, LSM1, RCE1, CNST, KLHL15, DNAH6, NOLC1, DOCK11, GPN3, FKBP1A, ZNF566, ZNF362, MYO18B, USP43, CALU, NAAA,
CKS1B, DCAF4, MYORG, PPT1, TOMM7, HMGCR, PIWIL2, SAXO6, E4F1, PBX3, B4GALT4, VWA5A, MTMR3, ALG10B, ARHGAP23, PCNX1, TAX1BP3, ETAA1, ENO1, ZC3H14, PPP2R5B, ASTE1, COL7A1, TGDS, RAP1B,
TXNDC11, ZNF236, MFAP3, DGAT1, H2BC26, RMDN2, FAM171A2, ASAH1, FLNA, METTL25, PYGO2, RBMXL2, MYADM, PLK4, NECTIN3, FABP5, RAD51D, DNAH9, FBRSL1, ZSWIM8, ATP13A2, MIPOL1, NCKAP5L, SNRNP35, DAPK2,
CCDC14, ANKH, FAT2, H3C1, CEP295, SP110, RAPGEF5, HSPE1, EID2, ZNF561, OSER1, ABHD2, ZFPM1, LYST, LIPA, RRAGC, MT-CO1, SGMS1, LMO4, SAMD4A, GEMIN2, MSRB2, E2F1, MON1B, ANKEF1

Set: W-13 HCl
Link: https://pubchem.ncbi.nlm.nih.gov/compound/4299
